Organism: Mus musculus
Source: Enrichr library RummaGEO DrugPerturbations 2025
Set type: genes differentially expressed after treatment with a drug or compound
Resource: https://rummageo.com/

Up-regulated or higher (545):
Abcb11, Abcb1b, Abcc6, Ackr3, Acox1, Acp3, Actn1, Adam12, Adam19, Adam8, Add3, Adgrf4, Adrb2, Aen, Aff1, Ahnak, Aif1l, Ak3, Ak5, Akap12, Aloxe3, Amigo2, Ammecr1l, Ampd3, Angel1,
Ankrd1, Ankrd12, Ankrd29, Ankrd50, Ankrd6, Ankrd65, Ano3, Anxa3, Apc, Apln, Apob, App, Aqp5, Arap2, Arfgef2, Arhgap10, Arhgap31, Arhgef33, Arhgef5, Atf3, Atg2a, Atg2b, Atg9b, Atxn7l1, Axl,
Azgp1, B3gnt3, Blnk, Bptf, Btg2, C1rl, C3ar1, Cachd1, Capn2, Card10, Castor2, Cavin2, Ccdc180, Ccdc27, Ccl2, Ccn1, Ccn4, Ccng1, Ccnk, Ccser1, Cd80, Cd8a, Cda, Cdc42ep2, Cdh2,
Cdkn1a, Celf2, Celf4, Celf5, Cep170b, Cers6, Cfap157, Cflar, Cgn, Cgnl1, Chac1, Chka, Chrnb1, Cimap1b, Cipc, Cish, Cldn1, Cldn12, Cnn2, Cnnm2, CNTNAP5, Coa5, Cobll1, Cpeb1, Cpeb2,
Cpeb4, Cplane1, Cpne2, Cpne8, Cpped1, Crct1, Crebl2, Crebrf, Crim1, Crybg1, Csf1, Csnk1g1, Ctsw, Ctxnd1, Cxadr, Cxcl12, Cyb561a3, Cyld, Cystm1, Dag1, Dapp1, Dcaf4, Dcxr, Ddah1, Ddx21,
Dennd2c, Dennd5b, Dglucy, Diras2, Dlk2, Dmxl2, Dnm3, Dock4, Dpysl3, Dst, Dtna, Dtx4, Dusp16, Dusp3, Dusp7, Ei24, Elf4, Eml5, Epb41l2, Epb41l3, Epb41l4a, Epg5, Epha2, Epha4, Ephx1,
Erc2, Ercc5, Erfe, Ern1, Ets1, Evpl, Eya1, Fabp5, Fads3, Fam13b, Fam180a, Fas, Fat1, Fbln2, Fez2, Fgd3, Fgf22, Fgf5, Fgfbp1, Fhdc1, Filip1l, Flrt2, Fmn1, Fnip2, Fosl2,
Foxf1, Foxf2, Foxo1, Foxo3, Frmd6, FTL, Fxyd1, Fyb2, Gab2, Gadd45a, Gchfr, Rgs16, Gdf7, Gdnf, Gja1, Gjb4, Gna15, Gne, Gpr137b, Gpr15, Gpr87, Gprc5a, Grk5, Gxylt2, Hacd4,
Havcr2, Hbegf, Hcfc1r1, Hectd2, Helz2, Hipk1, Hmox1, Hoatz, Hs1bp3, Hs3st6, Hsp90aa1, Hspa9, Hyal1, Ids, Ifih1, Ifrd1, Igsf11, Ikbkg, Ikzf2, Il24, Il7, Inka2, Intu, Irs2, Itga3,
Itpr2, Itsn2, Jade1, Jcad, Kansl1, Kcne5, Kcnq5, Klf4, Klf5, Klf7, Klf9, Klhl26, Klk10, Klk8, Kpna4, Lamc2, Lamc3, Lasp1, Lats2, Lgals9, Lgmn, Lif, Loxl4, Lpcat2, Lpin3,
Lrp11, Lrrc20, Lrrc28, Lrrc8d, Lrrtm2, Ltc4s, Maf, Magi3, Maml2, Man2b2, Map3k20, Map3k7, Map4, Map6, Mapkapk3, Mapkbp1, Masp1, Mcc, Mdm2, Mical2, Mideas, Mindy1, Mip, Mospd1, Mprip,
Mrgpre, Mroh1, Msln, Msn, Msrb3, Msx2, Mtmr10, Mxd4, Myo1c, Myo6, Nabp1, Nbeal2, Ncam1, Ncoa1, Ndrg1, Nectin4, Nedd4l, Nek5, Nexmif, Nfatc1, Nfkb2, Nhlh1, Nipal4, Nlrc5, Noct,
Nol4, Nop14, Npc1l1, Npepps, Nrdc, Nrg1, Ntn4, Nuak2, Numb, Nxn, Odad2, Odc1, Orai2, Otx1, Oxr1, Oxsr1, P3h2, Pak3, Palm3, Pard6b, Pcdh17, Pcdh18, Pcdh19, Pcnx1, Pdcd4,
Pdcd6ip, Pdgfc, Pdlim1, Pdlim5, Peg10, Perp, Pfkfb3, Pgbd5, Pgpep1, Phldb2, Pidd1, Piezo1, Pik3cb, Pik3r3, Pik3r5, Pkd1l1, Pkp4, Pla2g4a, Plaat3, Plb1, Plch2, Plcl1, Plcl2, Plcxd2, Plekha7,
Plekho2, Plk2, Plxna1, Pmaip1, Pmepa1, Pmm1, Ppm1e, Ppm1l, Prdm6, Prickle1, Prkci, Procr, Prrg4, Prss23, Prune2, Psca, Psrc1, Pten, Ptger3, Ptgs2, Ptk2b, Ptp4a3, Ptpn14, Ptpn22, Ptprk,
Ptprq, R3hcc1l, Rab11fip1, Rab30, Ralgps1, Rapgef2, Rassf5, Rbm11, Rbm43, Rbms2, Reps2, Resf1, Rflnb, Rfx7, Rgs12, Rhbdf2, Rhoa, Rhob, Rnasel, Rnd1, Rnf11, Rnf169, Robo3, Rpp25, Rprm,
Rras2, Rsbn1, S100a3, Sack1h, Samd12, Sbno2, Scel, Scrn1, Sdcbp2, Sec14l5, Sec24d, Sec62, Selp, Sema3c, Sema4f, Serpinb2, Serpinb5, Serpine1, Sesn2, Sgms1, Sgsm2, Sh3bp4, Sh3bp5, Sh3d19, Sh3pxd2a,
Shank2, Sidt2, Sipa1l1, Slc19a2, Slc25a48, Slc2a6, Slc38a7, Slc39a13, Slc39a6, Slc48a1, Slc5a8, Lat2, Smpdl3b, Smtn, Smtnl1, Snai2, Snx30, Sobp, Xdh, Sp8, Spatc1l, Spire1, Spns2, Spns3, Srgap1,
Srgap3, Stard13, Stau2, Ston2, Stx11, Styk1, Sulf2, Suox, Susd6, Syde1, Syt1, Syt13, Syt17, Taf4b, Tap1, Tbc1d2, Tbc1d8, Tcf7l2, Tdrd7, Tdrkh, Tespa1, Tgfa, Tgfbr2, Thbs1, Thrb,
Tigd4, Tigit, Timp2, Tjp2, Tle4, Tmcc3, Tmed8, Tmeff2, Tmem102, Tmem131, Tmem131l, Tmem140, Tmem150a, Tmem19, Tmem40, Tmem72, Tnfaip3, Tnpo2, Tns3, Tob1, Tom1, Tpd52, Traf3, Trim16, Trim2,
Trp53inp1, Trpc1, Tshr, Tspan12, Tspan7, Ttll6, Tuba1a, Tubb3, Tubb4b, Tubb6, Tuft1, Tulp4, Ubxn2a, Ugcg, Upf2, Usp24, Utp14a, Utp20, Vegfd, Vgll3, Vps13c, Vps37b, Vps8, WASHC2C, Wdr35,
Wdr7, Wnk1, Wnt7a, Wnt9a, Wwc2, Xpnpep1, Zc3h11a, Zdhhc2, Zfand2a, Zfp365, Zfp385a, Zfp410, Zfp462, Zfp750, Zfpm2, Zfyve1, Zhx2, Zmat3, Znrf2, Zswim5

Down-regulated or lower (583):
Ccdc136, Slc16a10, Thsd4, Id4, Rnf182, Nck2, Rab34, Pkmyt1, Abhd12, Gtf3c5, Casp3, Gria1, Spred3, Cdca7l, Nt5dc2, Chst1, Nupr1, Maged2, Jade2, Rgmb, Cd200, Camk1, Fut7, Ndrg4, Piezo2,
Ube2ql1, Tlx1, Fosb, Cytl1, Tmem250, Aurkb, Echs1, Mboat7, Septin6, Pld5, Ldlr, Wdr6, Dapk1, Pdlim2, Tspan4, Slc17a6, Adck5, Aldh1a3, Cenps, Lrig1, Nrarp, Zfp786, Ca9, Stimate, Sema7a,
U2af1l4, Whrn, Emp2, Cyb561, Cdx2, Htra3, Adss1, Lig1, Efhd1, Rcbtb2, Pask, Gpnmb, Bmp2, Serpinf1, Nmnat2, Nab2, Cdc6, Slc1a4, Rtkn, Pdgfrb, Ptpdc1, Rbp1, Rnf122, Adcy7, Tnfsf9,
Rdm1, Ctsl, Nptx1, Paqr7, Hhip, Tmem200a, Cant1, Lipg, Rtl1, Gpr137, Adck2, Adgrl3, Prrx2, B4galnt4, Knop1, Zfp503, Pdzrn3, Fam13a, Zfp523, Atp1a1, Map1a, Ralgds, Nlrp10, Cp, Chst3,
Uhrf1, Dnm1, Pih1d1, Sox5, Cerk, Dna2, Sema3f, Pofut2, Sars2, Podxl, Cntrob, Syngr1, Acvr2b, Lgals7, Rnf5, Aig1, Rpa1, Smarcd3, Mfsd12, Chst2, Sumf2, Hdac6, Jag1, H2ac4, Ado,
Adpgk, Btbd2, H3c1, Il33, St6gal1, Abca2, Marcksl1, Srsf4, Zmym3, Fez1, Fndc4, Galnt15, Hr, Lmo4, Gprc5b, Map3k5, Tmem117, Serpine2, Lhx6, Mylip, P3h4, Osbpl6, Mms22l, Nefl, H3c13,
Abhd17c, Ddx11, Nrn1, Dmtn, Cdc42ep4, Pde1b, Dut, Prickle4, Kif13b, Drc5, Gas2, Col4a6, Calcrl, Egr1, Lad1, Herc3, Trim62, Egr2, Psd3, Dnttip1, Tonsl, Pmvk, Egr3, Lipt2, Abhd16a,
Lgi2, Ptpn13, Mesd, Pi4k2b, Trp53i13, Cyp26b1, Rhoj, Adgrg1, a, Dpysl2, Krt15, Dennd6b, Septin9, Ppp1r9b, Dok1, Paox, Glis3, Aopep, Prickle2, Pkd1, Adamts10, Etv4, Fos, Tcf7l2, Sigirr,
Mthfd1l, Padi4, Mid1ip1, Stmn1, Ptprn, Agrn, Col18a1, Ncapd2, Slc22a15, Rnf157, Tle2, Sema4c, Foxl1, Gjd3, Traf5, Actr3b, Zfp422, Flt1, Ltbp3, Ahdc1, Mgat3, Tle6, Gfra1, Tinagl1, Ace,
Npr3, Plod3, Synpo, Nrm, Ccar2, Plat, Lvrn, Gnb5, Jun, Greb1, Bcl6b, Ermp1, Edil3, Tm9sf1, Rcn1, Mapk11, Ubtd1, Sorl1, Mfge8, Marchf4, Arid5a, Slc20a2, Maged1, Mmp10, C1qtnf12,
Haus4, Nwd1, Wnt7b, Kcnj12, Camk2n2, Mxd3, Adamts14, Spry4, B4galnt1, Cytip, Fam117a, Ank, Ddost, Pwwp3a, Sh2b3, Foxc2, Csgalnact1, Cd248, Clspn, Pald1, Dusp5, Rgs14, St8sia1, Hecw2, Slc29a1,
Slc2a1, Sympk, Piwil4, Rassf8, Ctnnbip1, Hhipl1, Vasn, Dipk1b, Tgfb1, Mcm3, Rgma, Slc9a2, Sema6d, Col6a1, Myo5b, Tmem164, Galnt18, Khdrbs2, Cadm4, Rgl1, B4galt2, Cenpm, Lrrc75b, Ppme1, Gpr149,
Ostn, Nefm, Gorab, Kif19a, Rap1gap, Ephb4, Htr1b, Kctd15, Rapgefl1, Uaca, Glp1r, Mgp, Pde3b, Cd276, Slbp, Plaur, Lrrc75a, Thap12, Clu, Thbs2, Fzd1, Btbd1, Naga, Sipa1, Ptk7,
Lcmt1, Capn5, Mrc2, Rab27b, Josd2, Osgep, Hirip3, Lfng, Abcb9, Prxl2a, Slc20a1, Unc5a, Rasa1, Ksr1, Chsy1, Nudt4, Lancl3, Wfdc3, Cotl1, Mis18a, Hs3st5, Adamts4, Enox1, Coro2a, Col6a3,
Six5, Ntn1, Sall2, Nxph3, Notch1, Arhgdib, Fam20c, Twist2, Skic2, Xkr5, Amot, Ccdc85c, Sipa1l2, Pgghg, Cemip, Irf8, Gga2, Ocln, Lamc1, Naglu, Nr2f2, Dhrs13, Klhl5, Rasa4, Alcam,
Adamts7, Atf6b, Tmem53, Ccdc149, Rin2, Chrm3, Tnfrsf11b, Loxl3, Tsc22d1, Creb3l2, Ngef, St8sia4, Bmp1, Cttn, F13a1, Nap1l5, Oxct1, Fen1, Megf6, Elp3, Strn4, Adgrg6, Dcaf15, Padi1, Plpp3,
Dmtf1, Hmgcr, Scara5, Shc2, Gcnt4, Klhl2, Cplx2, Fmnl3, Gas7, Csad, Mgst1, Snn, Pdxk, Adra1b, Ppl, Adgrl1, Unc5b, Mogs, Sgk1, Areg, Itga6, Tk1, Slc14a1, Myg1, Zfp629,
Cbx2, Fgfrl1, Pecam1, Cbx6, Dusp2, Sertm2, Ung, Irx2, Sdha, Pla2g7, Dlg4, Mpst, Pold3, Rps6ka1, Pold1, Sspn, Tyk2, Tinf2, Ddr1, Prkcb, Nacc2, Olfm1, Syde2, Neurl1b, Bub1b,
Sema3b, Tmcc2, Abtb3, Kctd12, Disp2, Lsm8, Il1r1, Ctsh, Kcnn4, Ccno, Slc15a3, Slc28a1, Cd320, Zbtb7c, Fgf2, Shc1, Mxra8, Lsp1, Timp3, Mcm2, Plce1, Tenm3, Prdm1, Serinc2, Tmco4,
Fbf1, Slc25a29, Ptpn6, Tgif2, Dlg3, Amelx, Tfpi, Bambi, Krt13, Trib2, Gfra2, Qsox2, Tmem201, Jup, Nup85, Pimreg, Btc, Tmem132a, Fbn1, Mtch1, H1f5, Ckap4, Ramp1, Tmed1, Ppp3cc,
Cdc14a, Pck2, Dmrta1, Cavin3, Aebp1, Adgrl2, Fgfr1, Unk, Plxna3, Ggt7, Ptgs1, Chst15, Cdh19, Inhbb, Rhbdf1, Hes1, Crtap, Slc25a11, Itprid1, Tor4a, Grem1, Gtpbp1, Sema6a, Itga8, Arnt2,
Haus5, Mef2c, Nptxr, Tmem94, Mtss2, Prdm16, Padi2, Hhat, Slc35b2, Mapk10, Dab2ip, Spata18, Npas3, Epb41l1, Sat2, Krt18, Mex3a, Hip1, Irx1, Tmem156, Faap100, Epn2, Ankle1, Krt19, Nfkbiz,
Synj2, Sdc4, Wfdc13, Igsf8, Ehd2, Clstn1, Frs3, Spry2, Golga7b, Pik3r1, Nmral1, Il17rd, Plekha5, Lbh, Nrep, Sardh, Trim66, Btbd17, Ephb6, Lurap1l, Slc22a23, Gmnn, Slc25a10, Lman2, Tspan14,
Fsd1, Grpr, Myo1b, Tiam1, Cend1, Lgr6, Pou3f2, Gale

Gene set: GSE166315 2 V 0 DOCETAXEL MOUSE
Study: GSE166315
